Gene list: MAPK14 knockdown 96h A375
Species: Homo sapiens
Database: Enrichr library L1000 Kinase and GPCR Perturbations
Set type: genes differentially expressed after knockdown, knockout, mutation or overexpression of the named gene
Resource: https://clue.io/

Up-regulated or higher (300):
ZNF623, TBX19, FGF21, MRPL19, ARID4A, ATXN7L3B, FGF23, TSPY1, SPART, SLCO1C1, CHRND, ABCC9, BAIAP2, MEG3, INPP5D, BORCS8, SIX5, CCDC30, PHYHIP, KCNG1, CNGA3, HLA-E, ADARB2, SPEF1, BPNT1,
NEUROG3, PODNL1, C2CD2, ZNF160, NEURL1, CFAP44, KIR3DL1, ADGRG6, ADAM20, FN3K, PSG11, IBA57, TBX1, PAX1, TSHB, SLC12A4, SLC22A17, SCLY, CRYBG2, ARHGEF28, SMC6, MAP4K3, PCDH12, TBXT, SENP6,
OR7C1, RIMS2, KRT33B, DAPP1, ALPG, KRT3, KIF25-AS1, CNTN2, OSBPL10, CRNN, FAM106A, FBXW12, DNAJC3, DAB1, CD84, JAK3, CPNE6, CACNA1G, CRACDL, TMEM212, USP6NL, OR2H2, PRKACA, PHAF1, GRM4,
PHF10, MAPK4, PLA2R1, AGL, ZNF277, SLC16A8, TLE6, COQ8B, ZNF79, ELF1, HESX1, DLG4, INPP4A, TMED7, KCNA4, KANSL3, SLC22A3, H2AC13, C1QTNF1, EIF3A, L3MBTL1, ADCY9, PNN, AMPD2, FRMD4B,
ZIC4, POLR1B, ZFTRAF1, DLEC1, IKZF4, XYLB, TRPV4, MAU2, STX7, HOXB5, LPAL2, AGGF1, ZNF280B, CLCN4, EPN3, OXCT2, MGAT3, HNF1A, PLEKHA1, ACTL7B, MPDZ, TIA1, PENK, NKX2-8, PLAUR,
MARK3, KIAA0319, LOC100130741, NBR2, ZMIZ2, MED12, ABCC8, FCGR1A, COLQ, TAF2, HTR1E, ZC3H7B, LOC644450, MAPK8IP3, COX6A2, NGB, TMEM131, H2BC15, PVT1, EGF, IFNA6, PDX1, DDX46, NR4A3, TNK2,
PTENP1, SMAD6, IGFBP5, HOXB9, H6PD, IDS, NOS3, MAPK13, SPSB1, SEMA6A, CA7, PRUNE1, WDR44, BRCA1, SLC25A30, ESPN, CD37, ARFGEF2, N4BP1, WSCD2, LOC100131510, HDAC11, ZFYVE26, RSU1, KIR3DX1,
MTERF4, HEXA-AS1, CCDC134, KCNJ14, PDZD7, MYO9B, SNAP25, PP14571, NCAPH2, HAP1, SUGP1, ZNF274, RUFY3, MYCNOS, FAM224A, LOC79999, RUNX2, KCNMB4, TSPYL4, AFDN, KIR2DS4, MTHFSD, H2BC3, SMG7-AS1, FYN,
ILRUN, SSB, GNB1L, MATN4, CLCC1, FBXW10B, AGFG2, TMPRSS5, PKNOX1, TNMD, ATG4B, RAB9BP1, TCEAL1, KCNC3, PTCH2, BBX, MUC5AC, GDAP1, ENTREP2, GNPTAB, TRPC2, TMSB4Y, HOXD9, MKRN3, HTR1A,
CCDC28A, KCTD17, VPS37B, BRF1, HCRTR1, ABCG4, CASS4, DOCK6, CST8, UCP1, ADRA1A, TEDAR, PDE12, RAPGEF3, ITSN2, NOP14-AS1, MSH3, SMG6, APOBEC3F, CCDC92, PGRMC2, CANT1, DLX6, FGD1, NCALD,
LBP, KSR1, EFR3B, TECPR2, NPTXR, ARPC2, BAHCC1, SS18, SPIDR, ASMTL-AS1, PCMTD2, PPP1R37, IL20RA, CCNH, KCNA10, ID2B, SLC45A2, SPIN2A, ANGPTL8, KLRD1, FRS3, KDSR, CDADC1, DYNC2I1, ANKMY1,
STN1, RANBP17, OSM, BCL2L11, KAZN, ZNF839, PLCH2, ZNF75D, SLC28A1, IL36R, IGF2-AS, GPR45, MED9, CLSTN2, PLSCR2, OSBPL7, SLC9A7, VPS4B, NEUROG2, DDR2, H3C1, ICOSLG, RAB40A, FGF22, MTRF1L

Down-regulated or lower (300):
A1CF, ABHD3, ABL1, ACO1, ACOT9, ADAM30, ADGRG3, AGMAT, AGPAT3, ALDH1B1, AMDHD2, AMIGO2, ANAPC5, ANKRD2, ANP32CP, AP5S1, APOC1, ARK2N, ARPC4, ARPP19, ASF1B, ASIC4, ATP8B4, AUNIP, BECN1,
BMP3, BORCS6, BPI, BPNT2, BSG, C10orf88, C1orf56, CA2, CA5B, CACNA1S, CACNA2D3, CALM2, CAMK2N1, CARHSP1, CASP2, CBARP, CCDC85B, CCNE1, CCNF, CCT8L2, CD99, CDC20, CDK5RAP2, CEBPB, CENPO,
CFL1, CHAT, CHMP7, CHRM2, CIAO2B, CLEC2B, CMTM6, CNOT1, COA7, COG4, COL19A1, COMMD4, CPS1, CRABP1, CRHR2, CTSF, CUTC, CYP2F1, CYSLTR1, DDX18, DDX47, DDX6, DERL2, DGCR11, DHX35,
DHX57, DLG1, DNAAF8, DNAJC6, DRG1, DUS2, DYNLT3, EHMT1, EIF2B4, EIF4G2, ELAC2, EMC1, EPM2AIP1, ERCC4, ETF1, FAAP100, FABP4, FAM120C, FCN2, FEM1B, FEN1, FKRP, FOXJ3, FTSJ1, FXYD6,
FYB1, GABARAPL3, GGCX, GJA9, GNA11, GNAS, GOLGA1, GPC4, GPNMB, GPR12, GPX5, GRIK3, GUCY1B2, H2BC13, HACD1, HDGF, HDHD5, HFE, HOXB2, HTR1D, IFNA4, IL1RAPL2, IL3, ING1, ING4,
INTS14, ISCA1, ITGB4, JMJD4, KAT2B, KIF11, KIF18A, KIF1C, KLF12, KLHL11, KLHL20, KMT5A, KRT83, LCK, LDHAL6B, LDHB, LINC00474, LPCAT3, LRAT, MAGEA11, MAPK6, MAPK8, MBD4, MEOX2, MGAM,
MGAT4B, MIS12, MOCOS, MPC2, MRPL33, MRPL4, MRPS31, MSH6, MT1X, MTA2, MTHFR, MTMR10, NCAPG2, NCKIPSD, NDUFA13, NDUFB8, NEB, NIN, NKX2-5, NOP10, NPAP1, NPY6RP, NR2F6, NRL, ONECUT1,
OR11A1, OR1F2P, OR2S2, OR7A10, OR7E19P, ORMDL2, OTULINL, P2RY13, P2RY4, PANX1, PATZ1, PAX9, PAXBP1, PCYT1A, PDCL, PDHB, PDK1, PDLIM7, PFKFB4, PHF8, PHOX2B, PIK3R2, PKP3, PLEKHM1, PLXNB1,
PMS2P5, PNMA1, POGLUT2, POLR1D, PPIEL, PRAME, PRKAA2, PRKAR2A, PRKG1, PRKRIP1, PRPH2, PSMC3, PSMD9, PTMS, PTPRH, PUF60, PURG, PYCR1, RAD51AP1, RBP3, RFWD3, RFXANK, RNFT2, RNH1, RPL11,
RPL13A, RPL18, RPL24, RPL27, RPL30, RPL39, RPL3L, RPL5, RPL7A, RPL9, RPS15, RPS2, RPS27A, RPS29, RPSA, RPUSD2, RRH, SCAF4, SCN4A, SDHB, SEC31B, SECISBP2, SHLD2, SIGLEC8, SIRPB1,
SLC14A2, SLC22A14, SLC25A20, SLC26A6, SLC30A5, SLC35D1, SLC6A2, SLC7A9, SMARCD1, SMG7, SNTB2, SNX10, SNX17, SP140, SPTAN1, SSUH2, STUB1, SWAP70, SYN3, TADA2A, TAPT1, TCL1B, TCTN2, TLCD3A, TMEM158,
TMEM176B, TMSB10, TNFRSF10C, TPT1, TRIM14, TRIM3, TRIP13, TRPM3, TTC31, TUBG2, UBA52, UBE2O, UCP3, VDAC3, VPS4A, XK, YY2, ZFP64, ZFPL1, ZMYM5, ZNF14, ZNF3, ZNF35, ZNF41, ZNF668
